Organism: Homo sapiens
Source: ChEA3 benchmark signatures
Content: genes that go down after a single transcription factor is knocked out, knocked down or overexpressed (GEO study)

Genes (379):
A2M, ABCA3, ABCB1, ACACA, ACSL3, ACYP2, ADAMTS3, ADAT1, ADRA2A, AGA, AGAP1, AHNAK2, AHSA1, ALDH3A1, ALDH3A2, ALDH3B1, ALDH6A1, ALDOC, ANGPT1, ANOS1, AOX1, ARID5B, ARMCX2, ATM, ATP9A,
ATXN10, B9D1, BBX, BLCAP, BMP2, BST2, BTN3A2, BTN3A3, C1RL, C1S, C3, CA5A, CAMK1D, CASP8AP2, CCL2, CCN3, CCN5, CCND3, CCNE1, CD46, CD82, CD83, CDH11, CDK2AP1, CETN2,
CFH, CFHR1, CGA, CHEK1, CHMP1B, CLIP1, CLU, CNTNAP1, COL15A1, COL3A1, COL4A4, COL9A3, CPS1, CRIP2, CRLF1, CRYAB, CSRP2, CUEDC1, CYFIP2, CYP1B1, CYP24A1, DAB2, DCN, DCTN4, DDX54,
DENND4C, DENND5B, DEPTOR, DFFA, DHRS1, DHTKD1, DNAJB1, DNAJB6, DNAJC12, DOCK1, DPAGT1, DPM3, DUSP22, ENO3, ENSA, ENTPD6, EOGT, EPB41L4A, EPHA7, EPHX1, ETNPPL, FADS1, FADS2, FAF2, FAM20B,
FAM8A1, FARP1, FBLN5, FBXL4, FDXR, FGF12, FNDC3B, FNIP1, FOXF1, FYN, FZD1, FZD7, GAMT, GAREM1, GCHFR, GFPT2, GINS4, GLB1L, GLCE, GLG1, GLRX, GLUL, GNAL, GNAZ, GNB1,
GNE, GOLIM4, GPM6B, GPX3, GSTA4, H2AC18, H2BC21, HCFC1R1, HDAC4, HEG1, HELLS, HELZ, HOXC6, HPGD, HSF1, HSP90AA1, HSPA1A, HSPA1B, HSPA4L, HSPB1, HSPB8, HSPG2, HSPH1, ID1, ID2,
ID3, IFI44L, IFITM1, IFITM2, IFT140, IFT70A, IGFBP4, IL1R1, IMPA2, INSIG1, IQGAP2, ITPR1, JUND, KAZN, KCNAB2, KCNK3, KCTD12, KCTD20, KIAA0319L, KITLG, KLF13, KLRC1, KLRC3, KPNA6, LAMB2,
LAMP3, LDLRAD4, LMAN2L, LMO1, LPL, LRP5, LTBP3, LXN, MACROD1, MAD1L1, MAN1A1, MAN2A1, MAOB, MAP3K8, MCCC1, MCM3AP-AS1, MED18, MEOX1, MGMT, MGP, MLLT11, MORC4, MRPS10, MSLN, MSRB2,
MSX1, MTARC1, MTMR9, MTUS1, MTUS2, MUC16, MXD4, MYO5C, NACC2, NDE1, NECAB3, NECAP1, NELL2, NFKBIA, NINJ2, NOTCH3, NPR1, NPTX1, NR1D2, NR2F1, NXPE3, OAS1, OAS3, OLFM1, OLFML2A,
ORAI2, P4HTM, PALM, PALMD, PAPPA, PARP1, PC, PCBD1, PCDHA1, PCOLCE, PCSK1, PCYOX1L, PDE1A, PDE4B, PDE8B, PDGFD, PDGFRL, PDK4, PDZD2, PELI2, PEPD, PERP, PIEZO2, PITPNA, PITPNC1,
PLA2G4A, PLAC8, PLAGL1, PLCL1, PLEKHA1, PLOD1, PLPP3, PLSCR4, PNMA1, PPARGC1A, PPL, PRAME, PRKCB, PRKCZ, PRUNE2, PTGS2, PTOV1, RAB26, RABAC1, RBMS1, RBPJ, RETREG1, RGCC, RGL1, RHOBTB1,
RIMS1, ROR2, RPS6KA5, S100A3, SASH1, SC5D, SDC2, SDC4, SEL1L, SEL1L3, SELENBP1, SELENOW, SEMA3F, SERPINH1, SERPINI1, SETBP1, SGCE, SH3BP5, SH3GL2, SLC10A3, SLC11A2, SLC16A7, SLC17A5, SLC1A1, SLC25A11,
SLC26A2, SLC47A1, SLC68A1, SLCO4A1, SLPI, SMCO4, SMPDL3A, SNAP25, SORBS2, SORL1, SPA17, SPAG16, SPTSSA, SREBF1, SRPX, SSBP2, SSBP3, ST3GAL1, STK32B, STXBP1, SV2B, SYBU, SYNJ2BP, TACC1, TCEA2,
TCFL5, TENT5A, TESC, TFPI2, TGFBR3, TIMM9, TM7SF3, TMEM106B, TMEM109, TMEM260, TMEM43, TMEM47, TMOD1, TMT1A, TNFRSF11B, TNS2, TNS3, TOP2A, TREX1, TRIM6-TRIM34, TRIOBP, TRMT2B, TSHZ2, TSPYL4, TTC3,
TUBA1A, TUBB6, TWF1, UBE2Z, UBE4B, UBFD1, UBXN7, UCP2, UGT8, ULBP2, UNKL, VAV3, VGLL4, WDR18, WDR25, WFDC1, WHRN, WIPF1, XPC, ZBED8, ZBTB20, ZBTB38, ZCCHC24, ZFHX3, ZKSCAN1,
ZMAT3, ZNF281, ZNF423, ZNF573

Experiment: HSF1 KD HUMAN GSE3697 CREEDSID GENE 782 DOWN
